FES knockdown 96h A549
Homo sapiens, Enrichr library L1000 Kinase and GPCR Perturbations

Set type: genes differentially expressed after knockdown, knockout, mutation or overexpression of the named gene
Resource: https://clue.io/

Up-regulated or higher (300):
ACADVL, ACKR5, ACOXL, ADAM18, ADAM3A, ADCY2, ADORA1, ADRA1A, ADRB2, ALG13, ALOX15, AMMECR1, ANAPC13, ANKRD36BP2, ANKRD46, ANO3, ANP32CP, ARC, ARHGAP28, ASGR1, ATRNL1, ATXN10, B3GALT1, B4GALT7, BCL2,
BCO1, BPNT1, BRSK2, BTF3P11, BTNL2, C11ORF48, C3orf36, C5AR2, C6orf62, CACNA1C, CAMK1G, CASD1, CBX4, CCAR2, CCPG1, CDH7, CDKN1A, CEBPD, CEP295, CFAP43, CFAP68, CFAP74, CLEC16A, CLSTN2, CMKLR2,
CNOT4, CNTN5, COG5, CORO2B, CPLX2, CRISP2, CTAGE9, CYP2A7P1, DDR1-DT, DELEC1, DHDDS, DNAI4, DNAJC28, DRD3, DUSP21, EFCAB14, EPHA5, ERC2-IT1, ERG28, EVI5, EXOC7, EXOSC1, FAM149B1, FAM182A, FAM182B,
FAM224A, FBXO22, FBXO28, FBXO4, FBXW10B, FGFR3, FLJ13224, FOXB1, FOXD2, FOXL1, FRAS1, FSHB, GAS8-AS1, GCM2, GDAP1, GHSR, GLG1, GLP1R, GLRA3, GNAT3, GNL1, GPALPP1, GPR22, GPR6, GRIK1,
GRIP1, GRK4, GRM7, GSC2, GSTM5, GTPBP10, H4C7, HAND2, HCRTR1, HIPK2, HMHB1, HNRNPA3P1, HS3ST3B1, HSPA9, HUNK, IFNA2, IFNA8, IFT54, IL12B, IL17A, IL2, IMPG1, INE1, INVS, IQCE,
IQCK, IQSEC2, ITGB1, ITIH1, KALRN, KCNV1, KDM4C, KIAA0087, KIF5C, KIR3DL3, KIRREL1, KLF17P1, KLHL4, KRTAP1-1, KRTAP1-3, KRTAP4-7, KRTAP9-9, LAMTOR5, LARGE1, LBX1, LCOR, LILRP2, LIN37, LINC00588, LOC100130741,
LOC100134713, LOC100287387, LOC100287483, LOC100507164, LOC1720, LOC440792, LOC57399, LOC647070, LPCAT3, LRRK1, MAP1A, MAU2, MED14, MED9, MFAP1, MGC4859, MMP28, MMP8, MSH4, MSI1, MSL2, MTCL2, MTNAP1, MTOR, MUSK,
MYL4, MYO3A, MYO5A, MYO7B, NCK1, NLGN4Y, NPAS1, NPHP1, NPR3, NPY2R, NRG1, OCLM, ONECUT1, OR2J2, OR2J3, OR2W1, OR3A1, OR7C1, OR7E19P, OR7E87P, OSBPL7, PAK1, PATJ, PCDH11X, PCDH11Y,
PCYT1B, PDE12, PDE6A, PDE6C, PDX1, PF4V1, PHF24, PHKA2, PHYHIP, PIK3R3, PKD2L2, PLAC4, PMCHL1, POFUT2, POU1F1, PPP1R11, PRKCH, PRKN, PRND, PSG11, PSG7, PTAFR, PTH, PTPN1, PURG,
RAB11FIP1, RAB9BP1, RAD54B, RADX, RAPGEF1, RASGRP2, RBMXL2, REG1B, RFPL1, RFXANK, RIMS1, RNF17, RREB1, SAR1A, SAT1, SBSPON, SERPINA3, SIGLEC1, SLC25A21, SLC39A9, SLC4A10, SLC4A5, SLC7A10, SMIM8, SNAPC4,
SORCS3, SOX14, SPACA1, SPAG11B, SPATA31F2P, SPATA6L, STXBP5L, SV2B, SYCP1, TAPBPL, TAS2R7, TAS2R9, TBC1D1, TBX4, TBX6, TDRD3, TEKT2, TEX12, TGFB3, TIGD6, TIPARP, TMEM53, TMEM94, TMOD2, TNP2,
TRBV10-2, TRPC4, TRPC5, TTLL5, TUBA8, TUBB4A, TXNIP, UBA5, UBP1, UTF1, VPS72, ZC3H3, ZFHX2, ZNF345, ZNF355P, ZNF446, ZNF471, ZNF518A, ZNF549, ZNF639, ZNF674, ZNF770, ZNF80, ZNF81, ZSCAN2

Down-regulated or lower (300):
ABHD10, ABRAXAS2, ACTN3, ADM, ALDOC, ANAPC1, ANKRD26, ANOS1, APBB1, ARK2N, ATAD3A, AUNIP, BIRC5, BRF1, BTK, BTN3A1, C11orf58, C14ORF56, C1orf159, C1orf35, C6orf47, CACYBP, CCDC22, CCDC25, CCHCR1,
CD36, CDCA3, CDKN2D, CELA3A, CENPM, CEP85, CETP, CFL1, CHAD, CHCHD7, CHRNA5, CLCNKB, CNOT9, CNPPD1, COL13A1, COLEC11, COX8A, CPNE7, CRNKL1, CRTC1, CSTF2, CTNNA3, CUL4B, CUL5, CUZD1,
CWF19L1, CXCR1, DCAF15, DCPS, DDX54, DDX56, DEK, DHFR, DNA2, DNAJC13, DPM2, DVL1, E2F6, EBF2, EDAR, EDC4, EIF4EBP1, EIF5, ELOVL1, EML1, ENDOU, ENTREP3, EPB41L4B, EPHB2, ERBB3,
ERF, ERN2, ERO1A, F2R, FAM86C1P, FANCC, FBN1, FBXO41, FEV, FKBP5, FOXM1, FRS3, GABPB1, GALK2, GINS3, GLRX3, GMEB1, GMPPB, GPN3, GSTM1, GTF3A, GUCA1B, H1-0, H2AC13, H2AC17,
HERC3, HJURP, HMGA1, HNRNPA3, HOXA2, HSD17B10, HSP90B1, HYAL2, IKZF4, IPO7, IPO9, ITGB5, ITPA, ITSN2, KAT8, KCNC4, KCTD17, KCTD2, KEL, KIF15, KIF18A, KIFC1, KIR2DS1, KIR3DX1, KLK15,
KLRK1, KMT5A, KREMEN2, LILRB4, LIMK1, LOC220077, LOC80054, LOXL2, LRCH1, LRRC20, LRRFIP2, LYVE1, MACROH2A1, MACROH2A2, MAPKAPK5, MARCHF6, MBD3, METTL1, MFAP3, MIF, MORN1, MPI, MPZL1, MRM1, MTA2,
MTHFR, MTMR1, MUC3A, MXD3, MYBPC3, MYCBP2, MYCL, MYO19, MYO1C, MYOC, NCAPH2, NDUFS8, NECTIN1, NEMP1, NEUROD4, NIPSNAP1, NKAIN1, NT5M, NUP160, OR1F2P, ORC2, OSBPL10, OXA1L, PAFAH1B3, PAGR1,
PAK6, PAPSS2, PARP1, PARVB, PBX2, PCBD1, PCNX2, PDE6G, PES1, PFKFB4, PFKL, PFN1, PGM1, PHF10, PIGK, PIGQ, PIK3R4, PKLR, PKMYT1, PLEKHO2, PLIN1, POLM, POP5, PRDM5, PRKAG1,
PSAP, PSMD7, PTGES2, PTPN6, PYCR1, PYY2, R3HCC1, RAB3D, RAC3, RASSF1, RBBP7, RBMS1, RECQL5, RFC5, RFWD3, RPLP1, RRM1, RTCB, RUNX2, S100A5, SARDH, SBF1, SCCPDH, SEMA4F, SETD4,
SH3GL1, SIRAL2, SLC19A1, SLC25A38, SLC43A3, SLC5A5, SLC7A8, SMC6, SMG6, SND1-IT1, SNTB2, SPHK2, SPP2, SRC, SSTR1, STK11, STK3, STOML2, STT3A, SUCLG1, SYCP2, TADA2A, TAF1A, TAFAZZIN, TBC1D15,
TEX264, TFRC, THEMIS2, THOC1, TIA1, TIAM1, TIMELESS, TM2D1, TM9SF3, TMCO1, TMEM109, TMEM121, TOE1, TOLLIP, TOP3A, TRAF4, TRAP1, TRIM25, TRMU, TRPC4AP, TSPYL2, TTC12, TTC4, TTK, TYMS,
UBOX5, UBXN6, UGT8, URB2, USF2, USP21, USP39, USP8, UTP14C, VWA7, WDR59, WDR76, WRAP73, YBX3, ZBTB48, ZDHHC18, ZDHHC6, ZFAND1, ZNF609, ZNF638, ZNF646, ZNF771, ZNHIT3, ZRSR2, ZWINT
